CRCGN015_MCF10A.TP53.M_24H:E05
Homo sapiens, Harmonizome dataset Carcinogenome Chemical Perturbation Carcinogenicity Signatures

tricresyl phosphate 33.66 um perturbation at 24 h in MCF10A.TP53.M (Carcinogenome)

Set type: small molecule perturbation
Association: gene-small molecule perturbation associations by differential expression of gene following small molecule perturbation
Measurement: gene expression by L1000 assay

Increased expression (16):
- AGR2 (anterior gradient 2, protein disulphide isomerase family member)
- CCP110 (centriolar coiled-coil protein 110)
- NR3C1 (nuclear receptor subfamily 3 group C member 1)
- CCDC92 (coiled-coil domain containing 92)
- FKBP14 (FKBP prolyl isomerase 14)
- ZNF586 (zinc finger protein 586)
- DNAJB2 (DnaJ heat shock protein family (Hsp40) member B2)
- ZNF134 (zinc finger protein 134)
- ST6GALNAC2 (ST6 N-acetylgalactosaminide alpha-2,6-sialyltransferase 2)
- BDH1 (3-hydroxybutyrate dehydrogenase 1)
- RAB11FIP2 (RAB11 family interacting protein 2)
- ZNF419 (zinc finger protein 419)
- PKIG (cAMP-dependent protein kinase inhibitor gamma)
- HOXA5 (homeobox A5)
- ZNF551 (zinc finger protein 551)
- ZNF304 (zinc finger protein 304)

Decreased expression (15):
- HMG20B (high mobility group 20B)
- OXA1L (OXA1L mitochondrial inner membrane insertase)
- MPC2 (mitochondrial pyruvate carrier 2)
- SLC35F2 (solute carrier family 35 member F2)
- LYPLA1 (lysophospholipase 1)
- DNAJA3 (DnaJ heat shock protein family (Hsp40) member A3)
- SGK1 (serum/glucocorticoid regulated kinase 1)
- ATP6V0B (ATPase H+ transporting V0 subunit b)
- VDAC1 (voltage dependent anion channel 1)
- MRPL15 (mitochondrial ribosomal protein L15)
- MSN (moesin)
- CD320 (CD320 molecule)
- KDM5C (lysine demethylase 5C)
- PAM16 (presequence translocase associated motor 16)
- SLC5A6 (solute carrier family 5 member 6)
